Organism: Homo sapiens
Source: Harmonizome dataset CMAP Signatures of Differentially Expressed Genes for Small Molecules
Set type: small molecule perturbation
Association: gene-small molecule associations by differential expression of gene following small molecule perturbation
Measurement: gene expression by microarray

Increased expression (100):
GLRX, DNAJB1, NSD3, VAV3, CTH, HERPUD1, BST2, EDRF1, GTF3C3, HNRNPD, ZNF350, HOXA5, SLC26A2, ZNF227, P4HA2, TMEM50B, NDST1, MED6, LMF2, SERPINH1, MSL3, SENP7, PPID, ST3GAL5, PDIA4,
DHRS2, ULBP2, ADCY7, CSRP2, STIP1, MAPK8, DNAJB5, SLC1A4, MANF, BAG2, HSP90B1, AKAP9, C14orf132, DNAJB4, MBOAT7, TES, TMEM41B, ZNF226, RGS2, ARG2, TNFSF9, HTATIP2, CACYBP, HMOX1, ADM,
RABGGTB, SEC24D, ATF7IP, PPP4R3B, OSBPL1A, NOS1AP, SLC5A3, CCNG2, TMEM259, DDIT4, PTPRA, SH3BGR, AKR1C3, CNOT8, MLLT11, DNAJA1, DNAJC3, HSPA4L, HFE, HADHA, CHORDC1, NAP1L2, ZNF329, SEL1L, EWSR1,
TUBA4A, NR3C1, CFLAR, HSPA1A, ZNF614, SLC7A11, OXTR, HSPH1, FNDC3A, HUS1, N4BP2L2, CSF1, PEX16, BIN1, HMGCS1, RCAN1, KRT19P2, PRSS16, TSPYL4, USP34, FGFR2, ZNF165, HSPA6, IFT27, FKBP14

Decreased expression (100):
- CSTF3 (cleavage stimulation factor subunit 3)
- SYTL2 (synaptotagmin like 2)
- RRS1 (regulator of ribosome synthesis 1)
- SLC68A1 (solute carrier family 68 member 1)
- INHBB (inhibin subunit beta B)
- IER2 (immediate early response 2)
- RHOB (ras homolog family member B)
- UAP1L1 (UDP-N-acetylglucosamine pyrophosphorylase 1 like 1)
- ZBED1 (zinc finger BED-type containing 1)
- IRX5 (iroquois homeobox 5)
- NUP42 (nucleoporin 42)
- ACKR3 (atypical chemokine receptor 3)
- PGCKA1 (PDCD10 and GCKIII kinases associated 1)
- PCF11 (PCF11 cleavage and polyadenylation factor subunit)
- POMT1 (protein O-mannosyltransferase 1)
- ZNF787 (zinc finger protein 787)
- ZNF668 (zinc finger protein 668)
- PPRC1 (PPARG related coactivator 1)
- MNX1 (motor neuron and pancreas homeobox 1)
- TMA16 (translation machinery associated 16 homolog)
- SLC6A14 (solute carrier family 6 member 14)
- AMDHD2 (amidohydrolase domain containing 2)
- COA7 (cytochrome c oxidase assembly factor 7)
- TNFRSF12A (TNF receptor superfamily member 12A)
- CNNM4 (cyclin and CBS domain divalent metal cation transport mediator 4)
- MED24 (mediator complex subunit 24)
- NKAIN1 (sodium/potassium transporting ATPase interacting 1)
- DUSP8 (dual specificity phosphatase 8)
- TSKU (tsukushi, small leucine rich proteoglycan)
- FJX1 (four-jointed box kinase 1)
- GPR19 (G protein-coupled receptor 19)
- SLC25A28 (solute carrier family 25 member 28)
- FLJ22184
- FUZ (fuzzy planar cell polarity protein)
- CISH (cytokine inducible SH2 containing protein)
- SKIC2 (SKI2 subunit of superkiller complex)
- RPP25 (ribonuclease P/MRP subunit p25)
- KLF10 (KLF transcription factor 10)
- LMNB1 (lamin B1)
- PRKCD (protein kinase C delta)
- CAMTA1 (calmodulin binding transcription activator 1)
- SETMAR (SET and mariner transposase domain methyltransferase)
- RGS16 (regulator of G protein signaling 16)
- TSEN2 (tRNA splicing endonuclease subunit 2)
- RBM14 (RNA binding motif protein 14)
- BCORL1 (BCL6 corepressor like 1)
- RIPK4 (receptor interacting serine/threonine kinase 4)
- SNORA21 (small nucleolar RNA, H/ACA box 21)
- SPHK1 (sphingosine kinase 1)
- TIMM50 (translocase of inner mitochondrial membrane 50)
- EYA2 (EYA transcriptional coactivator and phosphatase 2)
- OGDH (oxoglutarate dehydrogenase)
- SMAD7 (SMAD family member 7)
- MOGS (mannosyl-oligosaccharide glucosidase)
- ST3GAL1 (ST3 beta-galactoside alpha-2,3-sialyltransferase 1)
- RIBC2 (RIB43A domain with coiled-coils 2)
- LDLRAP1 (low density lipoprotein receptor adaptor protein 1)
- SH2B2 (SH2B adaptor protein 2)
- SLC27A3 (solute carrier family 27 member 3)
- POMGNT1 (protein O-linked mannose N-acetylglucosaminyltransferase 1 (beta 1,2-))
- BIK (BCL2 interacting killer)
- SETD6 (SET domain containing 6, protein lysine methyltransferase)
- RIPOR1 (RHO family interacting cell polarization regulator 1)
- ANKRD36B (ankyrin repeat domain 36B)
- TIPIN (TIMELESS interacting protein)
- CDR2L (cerebellar degeneration related protein 2 like)
- P2RY2 (purinergic receptor P2Y2)
- NXT1 (nuclear transport factor 2 like export factor 1)
- JUNB (JunB proto-oncogene, AP-1 transcription factor subunit)
- MYC (MYC proto-oncogene, bHLH transcription factor)
- CNP (2',3'-cyclic nucleotide 3' phosphodiesterase)
- CWF19L1 (CWF19 like cell cycle control factor 1)
- SCO2 (synthesis of cytochrome C oxidase 2)
- POLR1G (RNA polymerase I subunit G)
- NFE2L3 (NFE2 like bZIP transcription factor 3)
- GRWD1 (glutamate rich WD repeat containing 1)
- SPATA2L (spermatogenesis associated 2 like)
- ARHGEF16 (Rho guanine nucleotide exchange factor 16)
- ID1 (inhibitor of DNA binding 1)
- TRIM52 (tripartite motif containing 52)
- ZFTA (zinc finger translocation associated)
- MID1IP1 (MID1 interacting protein 1)
- LAMA3 (laminin subunit alpha 3)
- POLR1E (RNA polymerase I subunit E)
- BYSL (bystin like)
- OSGEPL1 (O-sialoglycoprotein endopeptidase like 1)
- CCNE2 (cyclin E2)
- FHOD1 (formin homology 2 domain containing 1)
- PUS1 (pseudouridine synthase 1)
- COBL (cordon-bleu WH2 repeat protein)
- MFSD12 (major facilitator superfamily domain containing 12)
- EGR3 (early growth response 3)
- EEIG1 (estrogen-induced osteoclastogenesis regulator 1)
- NFKBIA (NFKB inhibitor alpha)
- CDT1 (chromatin licensing and DNA replication factor 1)
- POLR3E (RNA polymerase III subunit E)
- HIVEP1 (HIVEP zinc finger 1)
- NBEAL2 (neurobeachin like 2)
- PMS1 (PMS1 homolog 1, mismatch repair system component)
- RPS6KA4 (ribosomal protein S6 kinase A4)

Gene list: tanespimycin-1643
